LJP006 A375 24H-linifanib-10
Homo sapiens, Enrichr library LINCS L1000 Chem Pert

Set type: genes differentially expressed after treatment with a drug or compound
Resource: https://clue.io/

Up-regulated or higher (95):
IFI27, C7, HSPA13, HP, FOS, MT1M, KLF10, MT1X, BCL6, BCAT1, RAB11FIP1, SGK1, ADH1B, UBE2J1, TMEM158, MYL9, KLHL7, DLD, MMP9, GATA6, GLUL, EGR1, MT1E, SLC2A3, BHLHE40,
CCN1, TACSTD2, AKAP8L, WASF3, SLPI, GPNMB, HMOX1, KRT19, JUN, NDRG1, GADD45A, DDHD2, NFIL3, RBP1, FBXO11, SFN, C1orf115, CXCL8, MYC, XIST, PFKFB3, PRKAR2B, ATF3, PPP1R15A, ARG2,
IL33R, G0S2, GADD45B, CHI3L1, CITED2, HSPA1A, PRNP, CLU, HES1, SERPINA5, ID2, MT1F, KRT23, S100A8, IFRD1, DIDO1, TSC22D3, DSP, RGS2, CLDN5, SELENBP1, WT1, IER5, TNFAIP3, CCL19,
MAFF, KRT5, ISOC1, GMPR, WIF1, GAL, DUSP1, BTG3, GPX3, TFPI, NUP58, MICAL2, TUSC3, PMAIP1, CLDN8, CGA, SAT1, TXNIP, CLIC5, OLFM1

Down-regulated or lower (72):
- ACP6 (acid phosphatase 6, lysophosphatidic)
- ASCC3 (activating signal cointegrator 1 complex subunit 3)
- ASXL2 (ASXL transcriptional regulator 2)
- ATF7IP (activating transcription factor 7 interacting protein)
- AURKB (aurora kinase B)
- AZGP1 (alpha-2-glycoprotein 1, zinc-binding)
- BAZ1A (bromodomain adjacent to zinc finger domain 1A)
- BEX3 (brain expressed X-linked 3)
- C1QTNF3 (C1q and TNF related 3)
- CDC25B (cell division cycle 25B)
- CEACAM6 (CEA cell adhesion molecule 6)
- CEMIP (cell migration inducing hyaluronidase 1)
- CEMIP2 (cell migration inducing hyaluronidase 2)
- COA3 (cytochrome c oxidase assembly factor 3)
- COL4A1 (collagen type IV alpha 1 chain)
- COL4A2 (collagen type IV alpha 2 chain)
- EDNRA (endothelin receptor type A)
- EDNRB (endothelin receptor type B)
- EPHA3 (EPH receptor A3)
- ERBB3 (erb-b2 receptor tyrosine kinase 3)
- FABP7 (fatty acid binding protein 7)
- FUT8 (fucosyltransferase 8)
- FXYD3 (FXYD domain containing ion transport regulator 3)
- GALE (UDP-galactose-4-epimerase)
- GALNT2 (polypeptide N-acetylgalactosaminyltransferase 2)
- GATM (glycine amidinotransferase)
- GSAP (gamma-secretase activating protein)
- HLA-DPA1 (major histocompatibility complex, class II, DP alpha 1)
- HLA-DRA (major histocompatibility complex, class II, DR alpha)
- HMGA2 (high mobility group AT-hook 2)
- HNMT (histamine N-methyltransferase)
- IL13RA2 (interleukin 13 receptor subunit alpha 2)
- ITGA6 (integrin subunit alpha 6)
- JADE2 (jade family PHD finger 2)
- KCNJ15 (potassium inwardly rectifying channel subfamily J member 15)
- KRT18 (keratin 18)
- KYNU (kynureninase)
- LAMA4 (laminin subunit alpha 4)
- LIMCH1 (LIM and calponin homology domains 1)
- LPCAT1 (lysophosphatidylcholine acyltransferase 1)
- LYST (lysosomal trafficking regulator)
- MANSC1 (MANSC domain containing 1)
- MEGF9 (multiple EGF like domains 9)
- MVP (major vault protein)
- NETO2 (neuropilin and tolloid like 2)
- NFATC3 (nuclear factor of activated T cells 3)
- NNT (nicotinamide nucleotide transhydrogenase)
- NRP1 (neuropilin 1)
- ORMDL2 (ORMDL sphingolipid biosynthesis regulator 2)
- OSBPL10 (oxysterol binding protein like 10)
- OXA1L (OXA1L mitochondrial inner membrane insertase)
- PPFIBP2 (PPFIB scaffold protein 2)
- PSRC1 (proline and serine rich coiled-coil 1)
- RAB13 (RAB13, member RAS oncogene family)
- RNF128 (ring finger protein 128)
- RNF167 (ring finger protein 167)
- RXYLT1 (ribitol xylosyltransferase 1)
- S100B (S100 calcium binding protein B)
- SORL1 (sortilin related receptor 1)
- SPARC (secreted protein acidic and cysteine rich)
- SPATS2L (spermatogenesis associated serine rich 2 like)
- SPG11 (SPG11 vesicle trafficking associated, spatacsin)
- SVIL (supervillin)
- TCN1 (transcobalamin 1)
- TIPARP (TCDD inducible poly(ADP-ribose) polymerase)
- TLR4 (toll like receptor 4)
- TNFRSF1A (TNF receptor superfamily member 1A)
- TNS3 (tensin 3)
- TP53I3 (tumor protein p53 inducible protein 3)
- TRIP6 (thyroid hormone receptor interactor 6)
- WSB2 (WD repeat and SOCS box containing 2)
- WWTR1 (WW domain containing transcription regulator 1)
